Set: Dabrafenib_NCI-H460
Species: Homo sapiens
Database: Harmonizome dataset Tahoe Therapeutics Tahoe 100M Perturbation Atlas
Description: Dabrafenib perturbation in NCI-H460 cell line (Tahoe Therapeutics)
Set type: drug perturbation
Association: gene-drug perturbation associations by differential expression of gene following drug perturbation
Measurement: gene expression by RNA-seq

Increased expression (100):
PITPNC1, MCL1, DOCK4, DYNC1H1, PSD3, SMOC1, GRAMD1B, VIM, ZSWIM6, CTIF, PRKN, SH3KBP1, ATP2B1, EEF2, SPTBN1, TGFBR1, RPL19, BMP6, HSP90B1, PYGL, HNRNPA1, FMNL2, CXCL8, RPS12, LSAMP,
ATP1B3, ESYT2, ADARB2, HSP90AA1, CDH13, CREB5, SLC2A3, AKAP13, MAML3, CD55, RGS2, MYO10, TNFAIP3, RPS8, RPS27, STC1, RABGEF1, ITPK1, PTPN14, RAB3B, RPL26, NCOR2, MYH9, PCBP2, NT5C2,
RPL37A, ABL2, SQSTM1, EZR, HSPA8, NRXN3, EEF1A1, EEF1G, CREB3L2, RPS4X, RPL7, RPS17, ARIH1, FAM107B, NPM1, SMAD2, APLP2, HERC4, RPLP1, HSP90AB1, RPL31, RPS2, PPP1R15A, RPL4, SOX9,
PRKAR1A, MSN, HIVEP2, RPL3, EXT1, NCAM1, GPRC5A, ADGRD1, HSPD1, RPL23, P4HB, HNRNPA2B1, TPM3, PMEPA1, INTS6, NR4A2, PHLDA1, AGAP1, ERRFI1, SOD2, INHBA, TFPI2, DOCK5, PABPC1, RPS6

Decreased expression (100):
- FN1 (fibronectin 1)
- CYP1B1 (cytochrome P450 family 1 subfamily B member 1)
- SMYD3 (SET and MYND domain containing 3)
- ZC3HAV1 (zinc finger CCCH-type containing, antiviral 1)
- NAMPT (nicotinamide phosphoribosyltransferase)
- COL5A2 (collagen type V alpha 2 chain)
- RBMS3 (RNA binding motif single stranded interacting protein 3)
- SEMA3A (semaphorin 3A)
- PLCB1 (phospholipase C beta 1)
- EFNA5 (ephrin A5)
- MYOF (myoferlin)
- GAPDH (glyceraldehyde-3-phosphate dehydrogenase)
- HSPA5 (heat shock protein family A (Hsp70) member 5)
- TXNRD1 (thioredoxin reductase 1)
- GDA (guanine deaminase)
- MDM2 (MDM2 proto-oncogene)
- LIMCH1 (LIM and calponin homology domains 1)
- ADAMTS6 (ADAM metallopeptidase with thrombospondin type 1 motif 6)
- PTGR1 (prostaglandin reductase 1)
- PBX1 (PBX homeobox 1)
- SLC7A11 (solute carrier family 7 member 11)
- FNDC3B (fibronectin type III domain containing 3B)
- RASSF8 (Ras association domain family member 8)
- NUCKS1 (nuclear casein kinase and cyclin dependent kinase substrate 1)
- NCKAP5 (NCK associated protein 5)
- PDE3A (phosphodiesterase 3A)
- ADGRB3 (adhesion G protein-coupled receptor B3)
- ASPH (aspartate beta-hydroxylase)
- TRIO (trio Rho guanine nucleotide exchange factor)
- SCN3A (sodium voltage-gated channel alpha subunit 3)
- WSB1 (WD repeat and SOCS box containing 1)
- OSMR (oncostatin M receptor)
- TGFBI (transforming growth factor beta induced)
- TMSB10 (thymosin beta 10)
- SCD (stearoyl-CoA desaturase)
- BCAS3 (BCAS3 microtubule associated cell migration factor)
- DPYD (dihydropyrimidine dehydrogenase)
- ITGBL1 (integrin subunit beta like 1)
- NCOA7 (nuclear receptor coactivator 7)
- CTSC (cathepsin C)
- ANK3 (ankyrin 3)
- NEK7 (NIMA related kinase 7)
- PALLD (palladin, cytoskeletal associated protein)
- CD109 (CD109 molecule)
- COL4A5 (collagen type IV alpha 5 chain)
- ZMYND8 (zinc finger MYND-type containing 8)
- SERPINB2 (serpin family B member 2)
- S100A6 (S100 calcium binding protein A6)
- PDE1A (phosphodiesterase 1A)
- KIAA0825 (KIAA0825)
- WARS1 (tryptophanyl-tRNA synthetase 1)
- AFG2A (AAA ATPase AFG2A)
- TFPI (tissue factor pathway inhibitor)
- SERPINE2 (serpin family E member 2)
- DDX60 (DExD/H-box helicase 60)
- PTEN (phosphatase and tensin homolog)
- MAML2 (mastermind like transcriptional coactivator 2)
- TMX4 (thioredoxin related transmembrane protein 4)
- IGF1R (insulin like growth factor 1 receptor)
- ABCC2 (ATP binding cassette subfamily C member 2)
- GNAS (GNAS complex locus)
- SEMA3D (semaphorin 3D)
- PDE4D (phosphodiesterase 4D)
- SAMD4A (sterile alpha motif domain containing 4A)
- TENM3 (teneurin transmembrane protein 3)
- RTN1 (reticulon 1)
- ZEB2 (zinc finger E-box binding homeobox 2)
- PCBP3 (poly(rC) binding protein 3)
- NF1 (neurofibromin 1)
- IFIH1 (interferon induced with helicase C domain 1)
- COL4A6 (collagen type IV alpha 6 chain)
- GNGT1 (G protein subunit gamma transducin 1)
- AOPEP (aminopeptidase O (putative))
- IFIT2 (interferon induced protein with tetratricopeptide repeats 2)
- NCAM2 (neural cell adhesion molecule 2)
- PTMA (prothymosin alpha)
- PDE7B (phosphodiesterase 7B)
- ATAD1 (ATPase family AAA domain containing 1)
- AGFG1 (ArfGAP with FG repeats 1)
- ELL2 (elongation factor for RNA polymerase II 2)
- HLA-B (major histocompatibility complex, class I, B)
- SPAG9 (sperm associated antigen 9)
- ASH1L (ASH1 like histone lysine methyltransferase)
- THOC2 (THO complex subunit 2)
- SRPK2 (SRSF protein kinase 2)
- CDC42BPA (CDC42 binding protein kinase alpha)
- TBC1D19 (TBC1 domain family member 19)
- MAP3K20 (mitogen-activated protein kinase kinase kinase 20)
- VCL (vinculin)
- PTPN12 (protein tyrosine phosphatase non-receptor type 12)
- CENPF (centromere protein F)
- RTN4 (reticulon 4)
- FRMD4B (FERM domain containing 4B)
- PDE1C (phosphodiesterase 1C)
- SSBP2 (single stranded DNA binding protein 2)
- NPEPPS (aminopeptidase puromycin sensitive)
- TTC28 (tetratricopeptide repeat domain 28)
- ADD3 (adducin 3)
- MYPN (myopalladin)
- MBD5 (methyl-CpG binding domain protein 5)
